Organism: Homo sapiens
Source: Enrichr library LINCS L1000 Chem Pert
Set type: genes differentially expressed after treatment with a drug or compound
Resource: https://clue.io/

Up-regulated or higher (41):
ACTL7A, ADAM10, ADAMTS8, ADH5, ADK, ADSL, ANGEL2, APBA1, ASRGL1, ATP6V0C, ATP9A, C5, CBLL1, CD40, CLEC11A, COL8A2, CROCC, CYP2J2, CYP2W1, DICER1, DNAJC6, DYRK1B, EPN2, FAT1, GRID2,
HINT1, KCNN4, MAIP1, MNAT1, NOTCH1, POLD4, PROS1, PTGDR, RBM15B, RRP8, SNCA, STX1A, STXBP2, TGFB3, TPM1, VIPAS39

Down-regulated or lower (36):
- GNB3 (G protein subunit beta 3)
- PLEKHH3 (pleckstrin homology, MyTH4 and FERM domain containing H3)
- CASKIN2 (CASK interacting protein 2)
- KIFBP (kinesin family binding protein)
- RECK (reversion inducing cysteine rich protein with kazal motifs)
- CMA1 (chymase 1)
- BCL6 (BCL6 transcription repressor)
- NRP1 (neuropilin 1)
- DUSP3 (dual specificity phosphatase 3)
- SMC4 (structural maintenance of chromosomes 4)
- AURKA (aurora kinase A)
- CCZ1 (CCZ1 vacuolar protein trafficking and biogenesis associated)
- COL5A1 (collagen type V alpha 1 chain)
- APMAP (adipocyte plasma membrane associated protein)
- CD58 (CD58 molecule)
- KYAT3 (kynurenine aminotransferase 3)
- ITCH (itchy E3 ubiquitin protein ligase)
- AMD1 (adenosylmethionine decarboxylase 1)
- ANKRD36BP2 (ankyrin repeat domain 36B pseudogene 2)
- LHCGR (luteinizing hormone/choriogonadotropin receptor)
- FXYD3 (FXYD domain containing ion transport regulator 3)
- SLC29A1 (solute carrier family 29 member 1 (Augustine blood group))
- ZNF862 (zinc finger protein 862)
- ADM (adrenomedullin)
- CNOT4 (CCR4-NOT transcription complex subunit 4)
- PLS1 (plastin 1)
- CA5BP1 (carbonic anhydrase 5B pseudogene 1)
- IKBKB (inhibitor of nuclear factor kappa B kinase subunit beta)
- PAFAH1B3 (platelet activating factor acetylhydrolase 1b catalytic subunit 3)
- ISL1 (ISL LIM homeobox 1)
- PLSCR2 (phospholipid scramblase 2)
- CHD7 (chromodomain helicase DNA binding protein 7)
- CDC16 (cell division cycle 16)
- TIMM17B (translocase of inner mitochondrial membrane 17B)
- CDC14B (cell division cycle 14B)
- PPP1R13L (protein phosphatase 1 regulatory subunit 13 like)

Gene set: CPC011 VCAP 24H-oligomycin c-10.0
